Organism: Homo sapiens
Source: Harmonizome dataset Tahoe Therapeutics Tahoe 100M Perturbation Atlas
Set type: drug perturbation
Association: gene-drug perturbation associations by differential expression of gene following drug perturbation
Measurement: gene expression by RNA-seq

Increased expression (100):
- DST (dystonin)
- PSD3 (pleckstrin and Sec7 domain containing 3)
- ERRFI1 (ERBB receptor feedback inhibitor 1)
- TXNRD1 (thioredoxin reductase 1)
- SLC4A7 (solute carrier family 4 member 7)
- MACF1 (microtubule actin crosslinking factor 1)
- SEMA3A (semaphorin 3A)
- TM4SF1 (transmembrane 4 L six family member 1)
- AHNAK (AHNAK nucleoprotein)
- TP63 (tumor protein p63)
- APP (amyloid beta precursor protein)
- SMURF2 (SMAD specific E3 ubiquitin protein ligase 2)
- STAT1 (signal transducer and activator of transcription 1)
- TSC22D1 (TSC22 domain family member 1)
- IGF2BP3 (insulin like growth factor 2 mRNA binding protein 3)
- ASAP1 (ArfGAP with SH3 domain, ankyrin repeat and PH domain 1)
- FMNL2 (formin like 2)
- DPYD (dihydropyrimidine dehydrogenase)
- CD44 (CD44 molecule (IN blood group))
- EREG (epiregulin)
- EMP1 (epithelial membrane protein 1)
- NFAT5 (nuclear factor of activated T cells 5)
- IMMP2L (inner mitochondrial membrane peptidase subunit 2)
- HNRNPA2B1 (heterogeneous nuclear ribonucleoprotein A2/B1)
- BCAR3 (BCAR3 adaptor protein, NSP family member)
- RAB27B (RAB27B, member RAS oncogene family)
- HNRNPU (heterogeneous nuclear ribonucleoprotein U)
- GBE1 (1,4-alpha-glucan branching enzyme 1)
- PHLDB2 (pleckstrin homology like domain family B member 2)
- BIRC2 (baculoviral IAP repeat containing 2)
- TMSB4X (thymosin beta 4 X-linked)
- DYNC1H1 (dynein cytoplasmic 1 heavy chain 1)
- BIRC6 (baculoviral IAP repeat containing 6)
- SLC20A1 (solute carrier family 20 member 1)
- WDR26 (WD repeat domain 26)
- PRKDC (protein kinase, DNA-activated, catalytic subunit)
- HSPA8 (heat shock protein family A (Hsp70) member 8)
- CAPRIN2 (caprin family member 2)
- TTC28 (tetratricopeptide repeat domain 28)
- USP9X (ubiquitin specific peptidase 9 X-linked)
- VMP1 (vacuole membrane protein 1)
- SPIDR (scaffold protein involved in DNA repair)
- NPAS2 (neuronal PAS domain protein 2)
- ADGRG6 (adhesion G protein-coupled receptor G6)
- UBE2E3 (ubiquitin conjugating enzyme E2 E3)
- HIVEP3 (HIVEP zinc finger 3)
- SOD2 (superoxide dismutase 2)
- ARHGAP5 (Rho GTPase activating protein 5)
- ASAP2 (ArfGAP with SH3 domain, ankyrin repeat and PH domain 2)
- ZMYND8 (zinc finger MYND-type containing 8)
- VPS13A (vacuolar protein sorting 13 homolog A)
- WWTR1 (WW domain containing transcription regulator 1)
- EIF4G3 (eukaryotic translation initiation factor 4 gamma 3)
- GCLM (glutamate-cysteine ligase modifier subunit)
- HSPA5 (heat shock protein family A (Hsp70) member 5)
- BZW1 (basic leucine zipper and W2 domains 1)
- ZEB1 (zinc finger E-box binding homeobox 1)
- KPNA4 (karyopherin subunit alpha 4)
- TXNIP (thioredoxin interacting protein)
- DENND5A (DENN domain containing 5A)
- YWHAZ (tyrosine 3-monooxygenase/tryptophan 5-monooxygenase activation protein zeta)
- CANX (calnexin)
- RAD51B (RAD51 paralog B)
- CDK6 (cyclin dependent kinase 6)
- RBM39 (RNA binding motif protein 39)
- RERE (arginine-glutamic acid dipeptide repeats)
- XPO1 (exportin 1)
- HSP90B1 (heat shock protein 90 beta family member 1)
- HDLBP (high density lipoprotein binding protein)
- AP3B1 (adaptor related protein complex 3 subunit beta 1)
- NPM1 (nucleophosmin 1)
- DNAJC5 (DnaJ heat shock protein family (Hsp40) member C5)
- ASPM (assembly factor for spindle microtubules)
- OGA (O-GlcNAcase)
- SPATS2L (spermatogenesis associated serine rich 2 like)
- PARP14 (poly(ADP-ribose) polymerase family member 14)
- ANTXR2 (ANTXR cell adhesion molecule 2)
- EZR (ezrin)
- SFPQ (splicing factor proline and glutamine rich)
- SERINC1 (serine incorporator 1)
- ANKRD12 (ankyrin repeat domain 12)
- ERBIN (erbb2 interacting protein)
- USP34 (ubiquitin specific peptidase 34)
- SMCHD1 (structural maintenance of chromosomes flexible hinge domain containing 1)
- SMYD3 (SET and MYND domain containing 3)
- KPNB1 (karyopherin subunit beta 1)
- YWHAQ (tyrosine 3-monooxygenase/tryptophan 5-monooxygenase activation protein theta)
- PTPN12 (protein tyrosine phosphatase non-receptor type 12)
- RIGI (RNA sensor RIG-I)
- THSD4 (thrombospondin type 1 domain containing 4)
- ITGB1 (integrin subunit beta 1)
- MYO10 (myosin X)
- KMT2E (lysine methyltransferase 2E (inactive))
- COL5A2 (collagen type V alpha 2 chain)
- ZFAND3 (zinc finger AN1-type containing 3)
- BRWD3 (bromodomain and WD repeat domain containing 3)
- ANKHD1 (ankyrin repeat and KH domain containing 1)
- TOP2B (DNA topoisomerase II beta)
- ATP13A3 (ATPase 13A3)
- ZC3H11A (zinc finger CCCH-type containing 11A)

Decreased expression (100):
PTMA, MT2A, VIM, TMSB10, POTEF, HSP90AA1, FTL, RPL35A, RPL37A, RPS6, RPL23, RPS8, RPS3, P4HB, RPS12, HMGA1, RPS19, ZFP36L1, RPLP2, TPI1, RPL12, ENO2, TNFRSF6B, IFITM1, PFN1,
RPL26, RPL18, B2M, RPL31, NFKBIA, YBX1, RPL17-C18orf32, RPL7A, EGR1, EIF1, NAP1L1, RACK1, EEF1G, RPL35, RPS25, FOSL1, FTH1, DLG1, RAB7A, S100A9, MAP1LC3B, RPL28, RPL36, SERPINA3, DDIT4,
ANP32B, SRGN, BRD2, RPS27, IFITM3, NUCB2, LGALS1, GNAS, SLCO4A1, HILPDA, NDRG1, EEF2, LOC102724023, TIMP2, MT1E, ANXA2, PIAS2, MYADM, RPL37, KCNMA1, TSC22D2, S100A11, RPS17, ZDHHC14, ATF4,
RPS13, KTN1, PKM, HSPG2, GOLGA4, PDIA3, RPL27, HDGF, CALR, IFI6, RPL9, SMIM44, SRSF11, RPL36A, MINDY2, SCD, PTPRF, AKAP9, ATN1, CCNL1, RPLP1, BSG, HLA-A, PPIG, KDELR1

Gene set: Silodosin_MIA PaCa-2
Silodosin perturbation in MIA PaCa-2 cell line (Tahoe Therapeutics)
